Organism: Homo sapiens
Source: Harmonizome dataset CM4AI KOLF21J CRISPRi Gene Perturbation Atlas
Set type: gene perturbation
Association: gene-gene perturbation associations by differential expression of gene A following perturbation of gene B
Measurement: gene expression by RNA-seq

Increased expression (229):
PNCK, OR2A5, FAM178B, LYNX1, C3AR1, ALG10B, CDH19, DYNLRB2, CHIT1, P2RY2, PDE6C, ANKRD33, PRCD, GRIA2, LYVE1, ANXA1, TGM3, PDZD9, CELF6, IYD, SPRR2F, CCDC9B, MYADML2, LOC124904542, CATSPERZ,
CDH22, PRR35, KCNA5, DEFB109B, CDKN2B, KCNJ1, SLC15A5, CCL5, CIMIP3, PCDHB1, CRB1, ADGRE1, SIGLECL1, CFAP97D2, UCN, SMIM45, ZBTB9, H3-7, CIMIP7, CIMAP2, JCHAIN, BMP3, SPINK13, FABP12, KCNE2,
MS4A18, HAS1, TRPV5, TRPV6, SLC5A11, ARHGEF17, ZNF575, SLC23A1, C19orf67, SPMAP1, CSNK2A2IP, TUBB8, GRP, SIX1, SRL, IL16, DUSP29, LTB, SYT15, HTR3C, C15orf62, PLAAT4, ARMCX5-GPRASP2, ZNF446, OR1C1,
PROZ, GGTA1, SOHLH1, AVPR1A, IL6, GBP4, ROPN1, GPR85, FGFBP1, SMIM35, GUCA1C, USH1G, OR5H6, ACTL10, PCDHB14, IRF8, AGT, CFAP276, OR2AT4, GARIN6, TLR4, TFEC, PGC, CELA2A, TIMD4,
MT3, SP6, FITM1, KCNK3, CLDN34, SERPINB11, SPATA31E1, ANKRD61, KLF2, MKRN3, SLC6A17, LRRC43, LRRC46, CCDC154, EPO, SUN5, AGR3, RUFY4, CALML5, ZMYND10, MUC5AC, ERMN, NPFFR1, SPATA3, SLC36A3,
SERPINB7, SERPINB8, TM4SF19, C1orf185, TEX26, FCER1G, BHLHA15, ALDH3A1, B4GALNT2, MORN5, TREH, MAGEE2, CRHR1, IFITM5, CHRNA1, ITGAL, BSPH1, ITGB2, FOXS1, NAT16, LRRC31, PNLDC1, TGM6, OR5A2, CLCF1,
TGM7, SDSL, SGCA, SSX1, RTP2, CIB3, MNX1, HMX3, ITIH6, ANGPTL3, ITIH3, PIK3R1, SETD2, IGSF22, MFAP4, ZEB2, MRPL19, C2, WDR3, SNX2, TBL1XR1, RCBTB2, CTDNEP1, CDH18, CCDC82,
RNF13, TMEM39A, RASSF6, NT5C1B, ROBO4, NFIA, EMC6, MACROD1, ALKBH2, LIPT2, LRRC37A2, STK39, SCN1B, F2RL1, CFAP68, MAP3K13, CALU, FBXL19, CAV2, IMMP1L, LPCAT4, STAG1, P2RX3, PDZD4, NKAPD1,
LOC114841035, INSYN1, SH3D19, CORO1A, KALRN, SLC11A1, C11orf42, RIMS1, THSD4, GARIN1B, KATNAL1, MZT2A, PUS7, ALDH4A1, SMIM10L1, PPP1R18, AKAP3, TNFSF13, DNAI7, TMEM171, TMPRSS11D, SLC4A5, ECSIT, RING1, ETFBKMT,
MACC1, LPAR6, PFDN2, ADCY9

Decreased expression (115):
- SSUH2 (ssu-2 homolog)
- DPYSL5 (dihydropyrimidinase like 5)
- SMAD9 (SMAD family member 9)
- SCNN1D (sodium channel epithelial 1 subunit delta)
- MEIS1 (Meis homeobox 1)
- BARX1 (BARX homeobox 1)
- ALDH8A1 (aldehyde dehydrogenase 8 family member A1)
- ABCA13 (ATP binding cassette subfamily A member 13)
- TAS2R19 (taste 2 receptor member 19)
- ACSM1 (acyl-CoA synthetase medium chain family member 1)
- NPIPA8 (nuclear pore complex interacting protein family member A8)
- COL15A1 (collagen type XV alpha 1 chain)
- NGFR (nerve growth factor receptor)
- MS4A15 (membrane spanning 4-domains A15)
- TRPV3 (transient receptor potential cation channel subfamily V member 3)
- SP7 (Sp7 transcription factor)
- DEFB134 (defensin beta 134)
- MAPK8IP2 (mitogen-activated protein kinase 8 interacting protein 2)
- CNTN2 (contactin 2)
- ANKRD40 (ankyrin repeat domain 40)
- GRM6 (glutamate metabotropic receptor 6)
- FXYD3 (FXYD domain containing ion transport regulator 3)
- GGN (gametogenetin)
- CLNK (cytokine dependent hematopoietic cell linker)
- GPRC5D (G protein-coupled receptor class C group 5 member D)
- ADAM29 (ADAM metallopeptidase domain 29)
- TMPRSS15 (transmembrane serine protease 15)
- BIN2 (bridging integrator 2)
- ABCD3 (ATP binding cassette subfamily D member 3)
- MFAP5 (microfibril associated protein 5)
- GFI1B (growth factor independent 1B transcriptional repressor)
- PRR19 (proline rich 19)
- TPPP2 (tubulin polymerization promoting protein family member 2)
- FAM107A (family with sequence similarity 107 member A)
- SF3B6 (splicing factor 3b subunit 6)
- OTOA (otoancorin)
- PCDHAC2 (protocadherin alpha subfamily C, 2)
- CCNA1 (cyclin A1)
- MYOCOS (myocilin opposite strand)
- NTMT2 (N-terminal Xaa-Pro-Lys N-methyltransferase 2)
- PSMB6 (proteasome 20S subunit beta 6)
- SLC36A2 (solute carrier family 36 member 2)
- KRTAP5-11 (keratin associated protein 5-11)
- C1orf162 (chromosome 1 open reading frame 162)
- PAGE4 (PAGE family member 4)
- SH2D6 (SH2 domain containing 6)
- SAMD11 (sterile alpha motif domain containing 11)
- GIGYF1 (GRB10 interacting GYF protein 1)
- AQP6 (aquaporin 6)
- TDRD10 (tudor domain containing 10)
- POLR2B (RNA polymerase II subunit B)
- KLHL32 (kelch like family member 32)
- MPZL3 (myelin protein zero like 3)
- DCBLD1 (discoidin, CUB and LCCL domain containing 1)
- RAB9B (RAB9B, member RAS oncogene family)
- PUSL1 (pseudouridine synthase like 1)
- RASGRP1 (RAS guanyl releasing protein 1)
- BCR (BCR activator of RhoGEF and GTPase)
- RLF (RLF zinc finger)
- COX5A (cytochrome c oxidase subunit 5A)
- SNN (stannin)
- GLO1 (glyoxalase I)
- PIGX (phosphatidylinositol glycan anchor biosynthesis class X)
- NT5C3B (5'-nucleotidase, cytosolic IIIB)
- RNF175 (ring finger protein 175)
- ARFGEF2 (ARF guanine nucleotide exchange factor 2)
- AURKB (aurora kinase B)
- ODF2L (outer dense fiber of sperm tails 2 like)
- P2RY1 (purinergic receptor P2Y1)
- DYDC1 (DPY30 domain containing 1)
- UQCC1 (ubiquinol-cytochrome c reductase complex assembly factor 1)
- STAMBPL1 (STAM binding protein like 1)
- CD276 (CD276 molecule)
- ARHGDIG (Rho GDP dissociation inhibitor gamma)
- NPL (N-acetylneuraminate pyruvate lyase)
- SPC25 (SPC25 component of NDC80 kinetochore complex)
- LDAH (lipid droplet associated hydrolase)
- TNFRSF21 (TNF receptor superfamily member 21)
- ARMH1 (armadillo like helical domain containing 1)
- CATSPERD (catsper channel auxiliary subunit delta)
- TRIM72 (tripartite motif containing 72)
- RAB17 (RAB17, member RAS oncogene family)
- DHDDS (dehydrodolichyl diphosphate synthase subunit)
- NT5C3A (5'-nucleotidase, cytosolic IIIA)
- MOK (MOK protein kinase)
- NEURL1 (neuralized E3 ubiquitin protein ligase 1)
- TLK1 (tousled like kinase 1)
- PIGBOS1 (PIGB opposite strand 1)
- FEZF1 (FEZ family zinc finger 1)
- REPIN1 (replication initiator 1)
- RAMACL (RNA guanine-7 methyltransferase activating subunit like)
- GH2 (growth hormone 2)
- SMTNL1 (smoothelin like 1)
- REC114 (REC114 meiotic recombination protein)
- HSD11B1 (hydroxysteroid 11-beta dehydrogenase 1)
- ACER2 (alkaline ceramidase 2)
- SCPEP1 (serine carboxypeptidase 1)
- SNRPA1 (small nuclear ribonucleoprotein polypeptide A')
- SWI5 (SWI5 homologous recombination repair protein)
- PSMG1 (proteasome assembly chaperone 1)
- FAM151B (family with sequence similarity 151 member B)
- DOCK8 (dedicator of cytokinesis 8)
- SYPL1 (synaptophysin like 1)
- TMEM38A (transmembrane protein 38A)
- ZNF385C (zinc finger protein 385C)
- NDUFB7 (NADH:ubiquinone oxidoreductase subunit B7)
- FLT4 (fms related receptor tyrosine kinase 4)
- CGRRF1 (cell growth regulator with ring finger domain 1)
- FGD5 (FYVE, RhoGEF and PH domain containing 5)
- GTSE1 (G2 and S-phase expressed 1)
- GK5 (glycerol kinase 5)
- THBS1 (thrombospondin 1)
- MEX3D (mex-3 RNA binding family member D)
- SPCS3 (signal peptidase complex subunit 3)
- PDZD7 (PDZ domain containing 7)

Set: TRIM25
tripartite motif containing 25. The protein encoded by this gene is a member of the tripartite motif (TRIM) family. The TRIM motif includes three zinc-binding domains, a RING, a B-box type 1 and a B-box type 2, and a coiled-coil region. The protein localizes to the cytoplasm. The presence of potential DNA-binding and dimerization-transactivation domains suggests that this protein may act as a transcription factor, similar to several other members of the TRIM family. Expression of the gene is upregulated in response to estrogen, and it is thought to mediate estrogen actions in breast cancer as a primary response gene. [provided by RefSeq, Jul 2008] (NCBI Entrez Gene Database, 7706)
